Gene set: BRD-K02708799_GSK-1059615_LNCAP_24_h_10_um
Species: Homo sapiens
Database: Harmonizome dataset LINCS L1000 CMAP Signatures of Differentially Expressed Genes for Small Molecules
Set type: small molecule perturbation
Association: gene-small molecule associations by differential expression of gene following small molecule perturbation
Measurement: gene expression by L1000 assay

Increased expression (118):
YWHAE, VEGFA, BHLHE41, TXNIP, RNASET2, EIF4G3, P4HTM, POSTN, IDS, ATMIN, DAPK1, NDRG1, C6orf62, S100A9, RAPGEF2, TLE1, S100A8, CD74, SRGN, JUND, ZNF292, SPATA20, CNDP2, PTN, CDC42BPB,
SLC35E2B, SERPINB4, PLEKHA5, NPIPB3, WNK1, KRT16, CDK19, INSR, NUCB1, ID4, LOC100272216, FOLH1, LAMC2, RSRP1, SOCS2, ABCA2, CADM1, RGS5, BPTF, PCMTD2, COL9A2, RASSF2, LAMA5, KIZ, ZNF264,
ZMIZ1, HLA-C, HSP90B1, CSNK1D, WSB1, SCARB2, IDUA, C1QB, PKD1P1, ITGA3, WAC, SERPINB5, SFN, PDE4C, TGFB1, PLXNB2, GOLGA8H, OBSL1, PRG2, LYPD3, YTHDF1, DIXDC1, IRS2, FCER1G, MZF1,
XIST, AZU1, YIPF3, KAT6B, CD163, SYNJ2, RBM39, TNFRSF21, GOLGB1, TMEM45A, LAPTM5, NOP53, ZFP36L2, VCAM1, HDAC6, KRT5, CST3, WDR19, ZNF91, PRKCSH, MAFF, RHOB, TTC3, CHI3L1, TACSTD2,
MEF2C, HERC2, C1QA, BCAM, GAREM1, 1060P11.3, NNMT, TPP1, LOC100505650, COL6A2, PNMA2, KRT6A, LDOC1, KRT14, LOC399491, ERBB2, SULT1A1, GOLGA8A

Decreased expression (112):
ACOT7, ADH1B, AK4, ASF1B, ATAD2, ATP5MC3, BIRC5, BRCA1, CASP7, CCL19, CCNA2, CDC25A, CDC45, CDC6, CDCA4, CDK1, CDK2, CDKN3, CENPM, CENPU, CHEK2, CYP1A1, CYP1B1, DBI, DCTPP1,
DDIT4, DDX3Y, DHFR, DIO1, DTL, EBP, EFEMP1, EIF4EBP1, ELOVL6, EXO1, EXOSC8, EZH2, FABP1, FANCI, FEN1, GALE, GATA3, GGCT, GINS1, GINS2, GINS4, H4C3, HMMR, IL7R, JPT1,
KIF20A, LMNB1, LMO4, LSM4, MAD2L1, MALL, MARS1, MCAM, MCM10, MCM3, MCM5, MCM6, MCM7, MELK, MFAP4, MRPS16, MYBL2, NAT1, NDUFA6, NQO1, NREP, NUDT1, ORC6, PALLD, PBK,
PCLAF, PCNA, PDSS1, PHGDH, PIP, PIR, PNP, POLE2, POLR3K, PRIM1, PRKCH, PSMG1, RAD51, RFC2, RFC3, RFC4, RFC5, RMI1, RNASEH2A, RRM2, SHCBP1, SKP2, SLC37A4, SNAP25, SPC25,
STMN1, STMN2, SUV39H1, TFRC, TIPIN, TK1, TMPO, TRIP13, VRK1, VTCN1, ZWILCH, ZWINT
